Organism: Homo sapiens
Source: Harmonizome dataset LINCS L1000 CMAP CRISPR Knockout Consensus Signatures
Set type: gene perturbation
Association: gene-gene associations by differential expression of gene A following perturbation of gene B
Measurement: gene expression by L1000 assay

Increased expression (250):
MAP7 AQP3 RRS1 WASHC4 PERP SGK1 CXCL14 DAB2 CA2 WDR7 BASP1 TRIM29 PIM1 DSP HMGCS2 STXBP2 SERPINB5 MAP3K5 MARCKS TGFB1 SNCA KRT14 MGLL SIK1 PABPC4
KRT8 TACSTD2 MBD2 H1-10 KRT23 MEIS1 RFTN1 MICAL1 EIF5A ALDOA RGCC ETS2 WWC1 CRISP3 CTSZ CLTB COL7A1 ZYX MVP HTRA1 EPS8L2 TFF1 SEL1L3 NEBL SLC31A2
PKD1P1 KCNN4 NPAS2 EIF6 DRAM1 CAPG PFKP UGT2B28 BHLHE41 ACTN4 VNN1 FSCN1 DNAJB2 IRAK1 ATP8B1 AMDHD2 CDCA4 GNAS BGN L1CAM GAPDH SIRPA DDX21 MUC5B KRT7
TUFM QPCT PRKCSH CHGB TSPO FGFR3 KLK11 THEMIS2 MGAT4B FAM107A DLK1 CD37 KLF6 HSPB1 TNIP1 COG7 KRT16 KLF5 RFNG CYTH1 SLC47A1 ADGRG6 NNMT SLC66A2 RRBP1
SLC27A2 ABHD2 FNDC3B WFDC1 SPOCK1 CCN2 EIF3G KRT17 KLK10 CEMIP2 GPX4 SFXN3 EPHA2 KYNU OXA1L SPRR3 ARHGEF18 STUB1 REXO2 SPINK4 FLII FCGBP WIPI1 CLIC3 PRSS21
ITGB4 NPIPA1 ZC3H12A LCN2 ZFP36L2 SPINT1 LGALS4 CELSR1 TNK2 AP1M2 HIGD2A S100A10 CLDN10 PLXNA1 ZNF512B AHNAK2 RHOBTB3 CST1 ELANE DNAJC6 TCF4 ADGRE5 CTSD PLXND1 NRCAM
SDC4 SRRT ST14 KRT6B MAPKAPK2 CD79A KIF1C PITX1 SPOCK2 MAP1S CLIP2 RABEP2 FLNA DGKZ FTH1 TUBB4B NEDD9 EPHB4 SPATA20 NSUN5 FBN2 SORBS3 SERPINA1 PIEZO1 RRP12
PNPLA6 TCIRG1 RGS12 CXXC1 SAFB2 KIF2C PILRB JMJD6 KLF9 SQSTM1 GFUS PXDC1 SLC17A3 ATP2A3 APH1A PAPSS2 IL32 PRTN3 DMTF1 COL9A2 SUPT5H PPP1R14B FAM50A TNFSF13 LAMP1
PITX3 SPHK1 COL9A3 ADAMDEC1 KRT5 BCL3 ECM1 PLK1 XPNPEP1 TXNL4A GGT1 PSCA HDLBP TARP ADAT1 PLPP3 HPCAL1 SLC38A1 RHOF NPR3 DYNLL1 TNFAIP3 NUDC THBS1 ODAM
EHD1 TEX261 CD9 CYBA SPRR1A GUCY1A1 TPSAB1 NCOR2 KANK1 ABLIM1 CYP27B1 RABAC1 HECTD3 TPM2 AUP1 RANGAP1 LYZ PACS2 ZNF91 LARP1 POLR2I VDAC2 MZT2A VAMP8 ZCCHC2

Decreased expression (249):
SSBP2, PAK1, PTGS2, ITM2A, MGP, ARID4A, CHRDL1, CFI, ALDH1A2, BCHE, LGALS13, TSPAN7, PTN, PRKCB, IFI16, LPAR6, CNN3, CAV1, METRN, CES1, SERPINB9, CYP1B1, IGFBP2, IFI44L, RSF1,
ADGRG2, GPM6B, CCL4, APOBEC3G, ASS1, CD99, CCND2, CD200, ZBTB18, CP, STK17A, NID1, G0S2, DPYD, KDM6A, IFI44, DCLK1, MX1, GSTA4, GIMAP6, FBXO3, CTH, GNAI1, STEAP1, RARRES2,
SELENBP1, RAMP1, PLAAT4, MAOA, PCP4, OGN, OLFM1, SPTSSA, TAC1, NAV3, ALDH1A3, CSRP3, MAD2L1, NIPSNAP2, MAP3K8, AP1S2, MDK, SELENOP, MAGED1, FEZ1, IFIT1, THAP12, GYG2, COL14A1, NTS,
CEP15, RBM3, CLDND1, EDNRB, ASNS, RLN1, FRZB, RESF1, SSX1, CCL20, RCBTB2, TMEM100, TMEM135, ST3GAL6, FAM3C, SPRY1, JARID2, SGMS1, WIF1, ZFP36L1, PTGIS, CHAC1, CEACAM6, EGR2, ATP6V1D,
PLS3, HAL, SNX10, LAMC1, BAG2, PRDX2, TCF12, PLCB1, PELO, ELOVL5, PTP4A3, HBB, OLFML3, ARG2, DUSP5, RAD23B, POLE2, MOB4, ACKR1, C1QTNF3, SMCHD1, SMC1A, NAMPT, CFB, EPS8,
SDHD, SALL2, IL13RA2, LDLRAD4, IPO5, ZFPM2, BEX1, HS3ST1, PENK, UCHL1, NEK7, CDO1, PTPN22, IL33, NELL2, SEC23A, CALCA, VCAN, HILPDA, PPM1A, TSPAN6, NRN1, PTPRZ1, PXMP2, ITGA4,
GSPT2, PDHX, NLGN4X, SERPINH1, APOB, MXRA5, ISG15, SERPINF1, STK38L, GBP2, ADIRF, BARD1, STK26, CD300A, ADGRF5, EGR3, C4BPA, YOD1, PID1, ARHGAP29, PCLAF, ADH1B, AGR2, TRIB2, GPR183,
KCNJ2, BST2, SELENOF, COX7A1, ETNK1, RAD51AP1, MBIP, CHN1, BCL10, IFITM1, ISCA1, BCAT1, CAPZA2, ZNF226, COPS4, SMYD3, FGFR1, IL11RA, NUSAP1, LPIN2, CDC20, GPC3, HSD17B12, RAB38, UAP1,
ARPC5, C1S, NAP1L3, NREP, PAQR3, RRAS2, PRKAR1A, BLTP3B, KIAA0232, SEPTIN6, FKBP1B, XCL1, ARHGDIB, MMP16, LRRC40, ZBTB10, CDK1, FZD6, SPON2, CASP1, RP2, AGA, RPS6KA5, SRP9, ANXA5,
PSMA2, OCRL, GCNT1, KRT19, SORD, KRCC1, SKP2, FCGR2B, PPA2, CD1E, TMX1, KCTD14, AKAP12, DLGAP5, CALCB, AZF1, IL1A, FGF13, ENTPD1, CLEC2B, TARS1, LEPR, KAT2B, CHIC2

Gene set: MAP4K5
mitogen-activated protein kinase kinase kinase kinase 5. This gene encodes a member of the serine/threonine protein kinase family, that is highly similar to yeast SPS1/STE20 kinase. Yeast SPS1/STE20 functions near the beginning of the MAP kinase signal cascades that is essential for yeast pheromone response. This kinase was shown to activate Jun kinase in mammalian cells, which suggested a role in stress response. Two alternatively spliced transcript variants encoding the same protein have been described for this gene. [provided by RefSeq, Jul 2008] (NCBI Entrez Gene Database, 11183)
Link: https://ncbi.nlm.nih.gov/gene/11183
